Organism: Mus musculus
Source: Enrichr library RNA-Seq Disease Gene and Drug Signatures from GEO
Set type: genes differentially expressed between conditions of a GEO RNA-seq study
Resource: http://www.ncbi.nlm.nih.gov/geo/

Up-regulated or higher (499):
2410002F23Rik, Micos13, Rtraf, Washc4, Abcg2, Acaca, Acly, Acss2, Acta2, Actg2, Adam7, Adig, Akr1b7, Akr1c19, Alad, Alb, Aldh1a1, Aldh2, Ank3, Apobec3, Aqp9, Arl5c, Atf4, Atg4a, Atox1,
Atp10b, Atp1a1, Atp2b3, Atp5f1b, Atp5f1e, Atp5if1, Atp5mc1, Atp5mc2, Atp5mc3, Atp5me, Atp5mf, Atp5mg, Atp5mk, Atp5pb, Atp5pd, Atp5po, Atp6v1g1, B2m, Bag1, Basp1, BC048679, Bclaf1, Bglap3, Bsph2, Btf3,
Grcc10, C4bp, Cad, Cald1, Calm2, Calr, Canx, Cat, Cbx3, Ccdc107, Cd24a, Cd52, Cdh1, Ceacam10, Cep85, Ces5a, Cfd, Chchd10, Chchd2, Chd9, Churc1, Cirbp, Cited1, Ckb, Cldn3,
Clta, Clu, Cnn1, Comt, Cops9, Cotl1, Cox4i1, Cox5b, Cox6b1, Cox6c, Cox7a2, Cox7a2l, Cox7b, Cox7c, Cox8a, Coxfa4, Crip1, Crisp1, Crot, Crygc, Cs, Csrp1, Cuzd1, Cwh43, Cyb561,
Cyb5b, Dcn, Defb11, Defb22, Defb23, Defb28, Defb37, Defb38, Defb40, Defb42, Defb43, Defb2, Des, Dgat1, Dnajc10, Dpm3, Dstn, Dusp5, Echdc1, Echs1, Eef1a1, Eef1b2, Eef1g, Ehf, Eif2s2,
Eif3f, Eif3h, Eif3i, Eif4a1, Eif4a2, Eif4b, Elob, Emb, Enpp5, Entpd6, Epcam, Eppin, Ezr, Fads1, Fads2, Fam91a1, Fasn, Fau, Fdps, Fkbp4, Flna, Fth1, Fxyd1, Fxyd4, Gapdh,
Glb1l3, Gldc, Glrx3, Gm10177, Gm10275, GM10717, GM10718, GM10719, GM10721, GM10800, GM10801, GM11168, Rpl35rt, GM20678, GM21738, Gm29216, Wdr97, GM43796, Rpl36-ps12, Gm8624, Got2, Gpr37, Gpx3, Gsta3, Gstm2,
Gstm7, Gstp1, Guk1, H2az1, H3f3b, Hdac6, Hint1, Hnrnpa1, Hpgd, Hsd17b10, Hsp90ab1, Hspa1b, Hspa5, Hspa9, Ifi27l2a, Igha, Ighg2b, Igkc, Iho1, Irs1, Itm2b, Jchain, Kcnj16, Kif5c, Klf13,
Krt18, Krt19, Krt8, Ldhd, Lmod1, Lrrc17, Ltf, Luc7l3, Ly6e, Ly6f, Mal, Matr3, Mdh1, Me1, Mid1ip1, Mien1, Miga1, Morf4l2, Mpc1, Mrpl30, Mrpl33, mt-Atp6, mt-Co2, mt-Co3, mt-Cytb,
mt-Nd1, mt-Nd2, mt-Nd3, mt-Nd4, Mt1, Mt2, Mtch1, Mtch2, Muc5b, Myh11, Myl6, Myl9, Mylk, Myo1b, Myo6, Naca, Ncam1, Ndufa1, Ndufa10, Ndufa12, Ndufa13, Ndufa2, Ndufa3, Ndufa6, Ndufa7,
Ndufb11, Ndufb2, Ndufb5, Ndufb8, Ndufb9, Ndufs2, Ndufs5, Net1, Niban1, Nme2, Nop10, Npc2, Npm1, Npy, Nsa2, Nucb2, Nucleolin, Oaz1, Odam, P2rx1, Park7, Pate1, Pate2, Pax8, Pcp4,
Pcx, Pdlim3, Pdzk1ip1, Pebp1, Pfdn5, Pgap1, Pgap2, Pgm5, Pgrmc1, Phb2, Plac8, Plac9, Plekha3, Pou3f3, Ppia, Ppib, Ppp1r12a, Ppp1r12b, Prdx1, Prdx5, Prkn, Prlr, Prom1, Prom2, Prr15,
Psma3, Psma7, Psmb1, Psmb4, Psmb6, Ptgds, Ptges, Ptgr1, Ptgs1, Ptgs2, Ptma, Qsox1, Rabac1, Rack1, Rad9a, Ramp1, Ramp3, Raph1, Rbbp7, Rbm47, Rcn1, Retn, Rgs2, Rnase12, Rnase9,
Rnf128, Romo1, RP24-560O24, Rpl10, Rpl10a, Rpl11, Rpl13, Rpl13a, Rpl14, Rpl15, Rpl17, Rpl18, Rpl18a, Rpl19, Rpl21, Rpl22, Rpl22l1, Rpl23, Rpl23a, Rpl24, Rpl26, Rpl27, Rpl27a, Rpl28, Rpl29,
Rpl3, Rpl30, Rpl31, Rpl32, Rpl34, Rpl35a, Rpl36, Rpl36a, Rpl36al, Rpl37, Rpl37a, Rpl37rt, Rpl38, Rpl39, Rpl4, Rpl41, Rpl5, Rpl6, Rpl7, Rpl7a, Rpl8, Rpl9, Rplp0, Rplp1, Rplp2,
Rps10, Rps11, Rps12-ps3, Rps13, Rps14, Rps15, Rps15a, Rps16, Rps17, Rps18, Rps19, Rps2, Rps2-ps10, Rps20, Rps21, Rps23, Rps24, Rps25, Rps26, Rps27, Rps27a, Rps27l, Rps27rt, Rps28, Rps29,
Rps3, Rps3a1, Rps4x, Rps5, Rps6, Rps7, Rps8, Rps9, Rpsa, S100a10, S100a13, S100a6, Sat1, Scd2, Sdc4, Sec61g, Sem1, Serbp1, Serinc3, Serpina16, Serpina1f, Set, Sgpp1, Sh3bgrl3, Slc25a1,
Slc25a10, Slc25a4, Slc25a5, Slc35e2, Slc35f2, Slc36a2, Slc39a8, Slco2a1, Slirp, Slmap, Smarcd3, Smtn, Snf8, Snhg11, Snrpd2, Snrpe, Snx5, Sod1, Sorbs2, Sparcl1, Spink10, Spink11, Spink8, Spint2, Spint3,
Spint4, Spint5, Sptbn2, Ssr4, Suox, Sympk, Synm, Tagln, Tagln2, Tbc1d1, Tbca, Tcn2, Tecr, Thg1l, Thrsp, Tkt, Tmed3, Tmem176b, Tmem234, Tmprss11a, Tmsb4x, Tomm7, Tpd52, Tpm1, Tpm2,
Tpt1, Tsc22d4, Tspo, Tuba1c, Uba52, Uqcr10, Uqcr11, Uqcrb, Uqcrh, Use1, Vamp3, Vamp8, Vmp1, Wars1, Wbp4, Wdr89, Wfdc10, Wfdc13, Wfdc15b, Wfdc16, Wfdc9, Xkrx, Zmynd8, Znhit3

Down-regulated or lower (499):
Nfe2l1, Slc27a1, Hba-a2, Pink1, Lasp1, Rgs5, Ctsd, Cenpb, Nbeal1, Thbs1, Sdcbp, Dpt, Sptan1, Kif1b, Retsat, Cyp2e1, Trf, Glul, Dnah8, Sparc, Col5a1, Mknk2, Tgm2, Lcn5, Ahcyl2,
Vwf, Aqp7, Ptprb, Sel1l, Pkd1, Huwe1, Tgfbr3, Qki, F13a1, Clip1, Plin1, Serpine1, Angptl4, Fstl1, Ybx3, Tmem120a, Oxct1, Lhfpl2, Dusp3, Fndc3b, Hspg2, Dab2ip, Smoc1, Ndrg1, Myo1c,
Lars2, Etv3, Aldh6a1, Cd81, Sfrp5, Atp2b4, Epb41l2, Npr3, Cd36, Slc1a5, Amotl2, Slfn5, Lama4, Ddr2, Ddx5, Ogdh, Cidec, Trip12, Cav2, Dram1, Fmr1, Chp1, Map4k4, Abat, Hipk2,
Cd151, Fzd4, Nedd4, Rps6-ps4, Sod3, Cped1, Setx, Pakap, Tnpo1, Cst3, Cfh, Adgrl4, Eif4g2, Mcam, Phf8, Kif1c, Ubc, Vim, Il6st, Igfbp4, Akt2, Ltbp4, Ftl1, Sptbn1, Ncor1,
Cd300lg, Esyt1, Adap2, Col5a2, Rgcc, Col15a1, Gvin1, Peg3, Fitm2, Derl1, Nnat, Creb5, Acadm, Myh9, Nopchap1, Heg1, Serpinf1, Gm42669, Actn4, C1ra, Col4a2, Dido1, Htra3, Osbpl11, Taok1,
Ube2o, Dst, M6pr, mt-Co1, Ehd2, G0s2, Gas6, Pnpla2, Cdc42ep1, Arhgef12, Emp1, Tuba1b, Col6a2, Tmt1a, Slc38a10, Pten, C2, Eng, Postn, Akap13, Cavin2, Htra1, Axl, Dlc1, Vps13b,
Lrp6, Pparg, Rapgef1, Col4a1, Gpx4, Plcg1, Grina, Ahnak, Apol6, Tuba1a, Gstz1, Slc7a10, Ptp4a1, Prelp, Serping1, B3galt2, Prkar2b, Csf1r, Mycbp2, Col14a1, Cd1d1, Son, Rhoq, Abcg1, H2-D1,
Zbtb4, Adgrf5, Odf2, Prnp, Akap12, Ctnna1, Plin2, Numa1, Mest, Angptl2, Tmem43, Cfb, Aqp1, Cdc42bpb, Itih5, Trarg1, Cep170, Mmd, Amotl1, Hsd17b4, Notch2, Cgnl1, Timp2, Serpinh1, Ptbp3,
Ctsb, Smarcc2, Prex2, Alas2, Atp9a, Usp9x, Srrm2, S1pr1, Adamts5, Gsn, Maf1, Hp, Anxa6, Fads3, Pck1, Col6a1, Timp3, Plaat3, Clic4, Lpin1, Cdh5, Dennd5a, Tnxb, Ogt, Gcnt2,
Anxa5, Lpgat1, Serinc1, Psap, Tent5c, Epas1, Tns1, Dgat2, Bche, Ucp2, Setd7, Col5a3, Cltc, Fcgrt, Ndrg2, App, Slit3, Actb, Fbln2, Garre1, Ppp1r9b, Copa, Atp5f1a, Serpina3n, Phldb1,
Smpdl3a, Ywhaq, Arrdc3, Steap4, Rab3gap1, Hspa8, Sh3pxd2a, Adipoq, Lrg1, Lgals1, Ppp2r1b, Reep5, Pam, Rhoa, Myo5a, Pxdn, Gprin3, Slc38a6, Adipor2, Macf1, Prm2, Plin4, Atl3, Anxa1, Mgst3,
Ubb, Lamc1, Adamts2, Dock11, Lipe, Ntrk2, Dgkd, Man1a, Ltbp3, Zbtb20, Sort1, Ybx1, C3, Nav1, Pdzd2, Nrp1, Vsir, Phlda3, Sulf2, Fbn1, Asph, Acox1, Btnl9, Itga6, Irs2,
Por, Prrc2a, Snrk, Hbb-bs, Aebp1, Notch1, Spag9, Apcdd1, Arrb1, Ubr5, Fabp4, Zfp106, AC149090, Acvr1c, Nisch, Gm45038, Fam53b, H2-Aa, Birc6, Pde3b, Acp5, Abca1, Ghr, Cebpa, Slc25a37,
Picalm, Tmem245, Cnot12, Ephx2, Cd74, Tmem72, Tln2, Calu, Ddx6, Col3a1, Tmem45b, Dhrs3, Tgoln1, Bgn, Pfkfb3, Cd93, Cav1, Ctsl, Hipk3, Ces1d, Chrdl1, Edem1, C4b, Herc2, Tln1,
Ccdc80, Iqsec1, Hbb-bt, Zeb2, Acad11, Chst1, Nid1, Os9, Ablim1, Ptprm, Aplp2, Svep1, Fry, Bcar3, Scd1, Noct, Plec, Hmgcs2, Wdfy3, Wnk1, Sncg, Csde1, Stab1, Lyz2, Enpp2,
Tjp1, Mpdz, Ivns1abp, Tns2, Cxcl12, G6pdx, Txnip, Abcd2, Mfge8, Calm3, Lrrc58, Mprip, Abca8a, Cyp4v3, Scn7a, Pltp, Cmklr1, Ca3, Sqstm1, Lnpep, Tmbim1, Hip1, Serpina3c, Caprin1, Rpl12,
Mfn2, Phgdh, Col18a1, Selenop, Hba-a1, Dock9, Gabarapl1, Lep, Trp53inp2, Man2a1, Capn2, Amy1, Pank3, Lpl, Prpf8, Xdh, Sorbs1, Itgb5, Synpo2, Kirrel1, Klhdc7a, Art3, Sik2, Itgb1, Pim3,
Tacc1, Aoc3, Utrn, Arhgdia, Jup, Ppp2r5a, Plpp3, Clec2d, Adcy6, Apoe, Eif4g1, Ddb1, Dync1h1, Vegfa, Kdr, Nsd1, Eeig2, Herc1, Ebf1, Adcy5, Ccser2, Bmpr2, Lrp1, Cavin1, Pmepa1,
Aox1, Gnai1, Mgst1, Ppfibp1, Rasa3, Igfbp5, Epb41, Tpm4, Col1a2, Gm42927, Znrf2, Palmd, Eepd1, Rock2, Fbxo21, Leng8, Igf1, Ets1, Arhgap29, Col6a3, Mbnl1, Pygb, St13, Fn1, Vps13d,
Mgll, Ermp1, Lamb2, Tenm4, Sh3glb1, Wwtr1, Enc1, Vcl, Slco2b1, Adam15, Ubr4, Ap2a2, H6pd, Nedd9, C1s1, Emilin2, Adrb3, Rrbp1, Hipk1, Aff4, Lims2, Sh3bgrl, Tle3, Anxa2

Gene set: Maf1 Epididymal white adipose tissue Knockout GSE65976
Study: GSE65976
